# BRD-K89376872

Organism: Homo sapiens
Source: Harmonizome dataset LINCS L1000 CMAP Chemical Perturbation Consensus Signatures
Set type: small molecule perturbation
Association: gene-small molecule associations by differential expression of gene following small molecule perturbation
Measurement: gene expression by L1000 assay

Increased expression (155):
AGPAT5, PMS1, ABCE1, ARF4, NEDD4, TNFAIP2, MAP4K5, TFPI2, GSAP, SPTSSA, ACTR3, SKIC3, CCDC82, RYR3, UBE2K, ARHGAP29, COL8A2, MINPP1, YAP1, STAM2, CTNNAL1, GLS, NUP42, EIF1AX, STAT1,
ARFIP1, SENP7, UBASH3A, TUSC3, SRCAP, FAS, HAS2, GLIPR1, FUBP3, CAV2, FJX1, TNFRSF12A, SLC25A46, CNOT7, SLC25A32, ZNF280D, LGALS3, ACADM, CDK2, TPM1, MRPL3, ATF1, NCF2, NOC3L, MAT2B,
TGFB1I1, CROT, HEMK2, CA6, DUS4L, SOCS6, TRIO, GNG10, SNX16, PUM3, CBFB, SMC5, TRMT11, ARF6, KRT31, MEIS2, KLF10, SMAD2, MINDY3, ODR4, PALB2, ADAM8, DET1, CAV1, DIMT1,
VGLL1, TRMT61B, UGGT2, IL1A, RCL1, TMEM165, PLA2R1, ARL5A, CAAP1, NXN, GRSF1, STK38L, PEX7, CSN2, POLE2, AIMP1, DKK1, REXO2, ZNF354A, HIGD1A, EXOC5, TM4SF1, ZWILCH, DNAJC15, PTPN12,
PLEKHA2, CTBS, VEGFC, ZNF550, BCAP29, PUS7, COG5, PNPLA4, PDGFC, GOLGA6A, PPM1B, MLLT11, RFC3, SYNJ2BP, CHM, TMED7, RPRD1A, SNRPD1, HDGFL3, ARPP19, HMGN4, GNAQ, PLA2G4A, SULT1E1, POGLUT1,
FSTL1, AP5M1, CAMK1G, NIBAN1, SOCS5, KLF3-AS1, METRN, ELK3, RAB11A, THAP10, OAT, RASA1, CDK17, CDC73, PPP1CB, LIMS1, CLOCK, STEAP1, MACIR, GPR87, REL, HIRA, PEX3, HS3ST3A1, KDELR3,
LDOC1, PHLDA1, KRCC1, EPB41L4B, ENTPD5

Decreased expression (287):
GPI, EIF3K, RBM42, PSMC4, BAZ1B, NADSYN1, MYBL2, TRPM4, AATF, OLFM1, MLEC, SUGP1, SPAG5, B4GAT1, STIP1, DNM1, TRIM28, ETFB, EEF2, HCFC1, CARTPT, ZNF821, MKI67, TUBB3, GPATCH1,
SMG5, SEC24C, TBCB, CORO1B, PSMD4, PSMD3, ACOT7, CSK, ZDHHC3, NRXN1, BLTP2, APOL2, MGAT1, SUPT5H, PLAG1, DYNC1H1, DENND1C, CYFIP2, CEP131, ATP9A, NHERF1, NDUFV1, PIP4K2B, FKBP4, GNAO1,
PRPF6, ILRUN, CAPNS1, CLIP3, PPIP5K1, USF2, ARHGEF4, DDAH2, VPS33A, CDK5R1, BRMS1, SPP1, PEX2, RUNDC3A, PSMB3, APLP1, ERAL1, HSPB8, NEU1, RIMS3, PCBD1, ARID3B, MAGEL2, SEC61A1, EIF2B5,
ACO2, ACVR1B, XRCC1, CDK5RAP2, CLSTN1, MAP1A, ATP6V0E2, FANCA, PLA2G2D, MAP4, PELP1, TUBB2A, TCL6, BCL9, TRPC4AP, SIRT6, ALDOC, DCTN1, CD81, IRGQ, PPP2R1A, TSHB, PRRC2B, TMPRSS11D, CDK2AP2,
VASH1, STUM, PODXL2, CCT3, COG4, RPL11, PARL, SPTAN1, MAN2B1, ZNF574, FBL, CHMP2A, KCTD2, KCNK10, PLD3, SNRNP200, TCTN2, PTPN1, LIG1, BSCL2, ACTMAP, APLNR, PAFAH1B3, FBRS, PARP1,
CNNM2, FLOT2, NSF, GBF1, TUFM, MAP1S, VCP, SRRT, MUC6, KDM2A, COPG1, TROAP, TNNI3, ARID5A, EGLN2, LIN37, SARS2, HNRNPUL1, RBM14, TPX2, PPP6R1, CDV3, GRIK5, LAT2, ADRM1,
TTC39A, DAXX, SNRPA, AIP, CDK12, CACNB3, MMP15, TMEM176B, RAB3A, MYL10, SUPT6H, ZNF212, CTR9, RAB6B, MC1R, STMN2, HSP90AB1, ZNF16, CAMK2B, PSMD2, MTMR14, SDHAP1, FSHB, ZFP36L2, KCTD7,
BAG6, CAND2, NAP1L3, MAGED2, UBAP2L, TNFSF9, MED1, ERP29, LGALS4, ESPL1, FAM32A, KMT2B, AP1G2, SCAMP3, DDX27, SART1, ARHGEF1, IRF8, TPP1, MTMR4, PPIG, PTCH1, CALB2, CEP250, NAB2,
SIRT2, FOXO4, SLC1A4, PPP6R3, PDIA4, NCAPH, PNMA1, ESYT1, RAB13, ACTR1A, CCL24, CLPTM1, LMAN2, PTPN6, GH2, SF3B2, CAMK2G, CDKN1A, RACK1, CDC25A, TSC2, NKAIN1, RANBP3, ELK1, SNAP91,
ZBTB39, KIF1B, PAK4, TNNT1, ADRA2A, DMAC2, USP11, PCGF2, RUBCN, NRDC, DDX24, MAP4K1, RHOG, CENPO, PIM2, CS, RUSC1, CPSF4, ECSIT, HTATSF1, TMEM214, PPM1G, DDX49, SPRR2B, S100B,
KDM1A, ZNF528, ORC1, SSRP1, TXLNA, WAS, CSPG5, CHERP, NFE2L1, DNAJC1, ZNF552, ABHD4, COX6B1, IL16, MAST1, PLA2G2A, ELAVL4, TSC1, DAG1, CRELD1, SYP, CXXC1, NINJ1, NXF2, MTUS2,
TBC1D2B, SMARCE1, CD180, EHMT2, PLAGL2, ITIH5, TFF1, ARPC4, SLC61A1, RAD9A, ZNF444, SYN1
